# BRD-A18328003_GDC-0980_HEPG2_24_h_1.11_um

Organism: Homo sapiens
Source: Harmonizome dataset LINCS L1000 CMAP Signatures of Differentially Expressed Genes for Small Molecules
Set type: small molecule perturbation
Association: gene-small molecule associations by differential expression of gene following small molecule perturbation
Measurement: gene expression by L1000 assay

Increased expression (98):
1060P11.3, ABCG2, ADAM10, ADAM28, AGTR1, AHNAK, AKAP12, AKT3, ANKRD36B, APOD, ARID5B, BDH1, BEX4, CCN2, CDKN1C, CEACAM1, CLEC2B, CP, CST1, CTDSP2, DAB2, DARS1, DEPP1, DNAJC12, DUSP6,
EDN1, EPHA3, ERBB3, FGB, FN1, FNBP1, FOSB, FOXN3, FOXO4, FST, GAB2, GALNT14, GAS6, GDPD5, GPX3, HBP1, HECA, HSD17B11, HTATIP2, IGFBP1, IRS2, ITGA6, ITGB5, JMJD1C, KLF9,
KLHL24, KRT18, LCN2, LEF1, LEPR, LGALS8, LPIN1, LRP10, MAFF, MAOA, MARCKS, MAST4, MBNL2, MFAP5, MGLL, MPDZ, NR4A2, NR4A3, NT5E, OPTN, PDLIM5, PDZK1IP1, PLAT, PLPP2, PXDN,
QPCT, RASSF2, RGCC, RUNX3, SATB1, SERPINB6, SPON1, SPON2, ST3GAL5, STON1, TACSTD2, TBC1D8, TFPI, TGFBR2, TGM2, TM4SF1, TNFSF10, TNS3, TWF2, WNK1, WT1, YPEL5, ZFPM2

Decreased expression (71):
ABCD3, ACTA2, AURKA, BIRC5, BRCA1, CA2, CADM1, CCNA2, CDC25A, CDC6, CDK1, CETN2, CHI3L1, CHI3L2, COL3A1, DDIT4, DHCR7, DNAJA3, DSCC1, DTL, EBP, EREG, EZH2, FABP5, FDFT1,
FEN1, GINS1, GINS2, GJA1, GPD1L, GRWD1, GTSE1, HILPDA, ID1, IDI1, IGFBP5, JCHAIN, KIF20A, LMNB1, LUM, MAD2L1, MCM10, MSMO1, MT1E, NAT1, NPY, NTRK2, OIP5, PBK, PKIA,
PLK1, PNP, POLE2, POSTN, PRDX2, RAD23B, RFC3, RFC5, SESN1, SFTPB, SLN, SORD, SPARCL1, SQLE, TMEM14A, TMEM158, TMPO, TOP2A, UBE2C, ZDHHC6, ZWINT
